Gene set: Perturb_13695_KD_H689A_ERP010561
Species: Homo sapiens
Database: Harmonizome dataset PerturbAtlas Signatures of Differentially Expressed Genes for Gene Perturbations
Description: KD perturbation targeting H689A in NCI-H1623 cell line (Study accession: ERP010561) (PerturbAtlas)
Set type: gene perturbation
Association: gene-gene perturbation associations by differential expression of gene A following perturbation of gene B
Measurement: gene expression by RNA-seq

Increased expression (1):
- EZH2 (enhancer of zeste 2 polycomb repressive complex 2 subunit)
